Organism: Homo sapiens
Source: Enrichr library LINCS L1000 Chem Pert
Set type: genes differentially expressed after treatment with a drug or compound
Resource: https://clue.io/

Up-regulated or higher (55):
- ABCB6 (ATP binding cassette subfamily B member 6 (LAN blood group))
- ABI2 (abl interactor 2)
- ARSD (arylsulfatase D)
- ATN1 (atrophin 1)
- ATP6V0A1 (ATPase H+ transporting V0 subunit a1)
- ATXN2L (ataxin 2 like)
- BAG3 (BAG cochaperone 3)
- CA3 (carbonic anhydrase 3)
- CBLL1 (Cbl proto-oncogene like 1)
- CHUK (component of inhibitor of nuclear factor kappa B kinase complex)
- COPZ2 (coat protein complex I subunit zeta 2)
- CRTAP (cartilage associated protein)
- CYP1A2 (cytochrome P450 family 1 subfamily A member 2)
- DCAF11 (DDB1 and CUL4 associated factor 11)
- DCAF8 (DDB1 and CUL4 associated factor 8)
- DECR2 (2,4-dienoyl-CoA reductase 2)
- DTNA (dystrobrevin alpha)
- FRMPD1 (FERM and PDZ domain containing 1)
- GALNT10 (polypeptide N-acetylgalactosaminyltransferase 10)
- GNAS (GNAS complex locus)
- GRN (granulin precursor)
- HAVCR1 (hepatitis A virus cellular receptor 1)
- HEMK1 (HemK methyltransferase 1, mitochondrial release factors N(5)-glutamine)
- HUS1 (HUS1 checkpoint clamp component)
- ICAM2 (intercellular adhesion molecule 2)
- IDUA (alpha-L-iduronidase)
- INTS9 (integrator complex subunit 9)
- IRF5 (interferon regulatory factor 5)
- ITCH (itchy E3 ubiquitin protein ligase)
- ITGA1 (integrin subunit alpha 1)
- ITGA10 (integrin subunit alpha 10)
- JMJD7 (jumonji domain containing 7)
- KBTBD11 (kelch repeat and BTB domain containing 11)
- KCND3 (potassium voltage-gated channel subfamily D member 3)
- KERA (keratocan)
- KLHL9 (kelch like family member 9)
- LIMCH1 (LIM and calponin homology domains 1)
- MAMLD1 (mastermind like domain containing 1)
- MTCL2 (microtubule crosslinking factor 2)
- NCR1 (natural cytotoxicity triggering receptor 1)
- NFKBIE (NFKB inhibitor epsilon)
- NIT1 (nitrilase 1)
- ORC1 (origin recognition complex subunit 1)
- PGGT1B (protein geranylgeranyltransferase type I subunit beta)
- PLSCR2 (phospholipid scramblase 2)
- PNOC (prepronociceptin)
- POLR2I (RNA polymerase II subunit I)
- PSG3 (pregnancy specific beta-1-glycoprotein 3)
- RAB11FIP2 (RAB11 family interacting protein 2)
- RNASEH2A (ribonuclease H2 subunit A)
- SLC29A1 (solute carrier family 29 member 1 (Augustine blood group))
- TMEM109 (transmembrane protein 109)
- TMEM161A (transmembrane protein 161A)
- TNPO2 (transportin 2)
- YRDC (yrdC N6-threonylcarbamoyltransferase domain containing)

Down-regulated or lower (89):
- NR2E3 (nuclear receptor subfamily 2 group E member 3)
- CHD3 (chromodomain helicase DNA binding protein 3)
- PSMA7 (proteasome 20S subunit alpha 7)
- BABAM2 (BRISC and BRCA1 A complex member 2)
- DDR1 (discoidin domain receptor tyrosine kinase 1)
- NR3C1 (nuclear receptor subfamily 3 group C member 1)
- ASPH (aspartate beta-hydroxylase)
- ALDOC (aldolase, fructose-bisphosphate C)
- FMO2 (flavin containing dimethylaniline monoxygenase 2)
- GATA3 (GATA binding protein 3)
- CPNE6 (copine 6)
- CREB3L1 (cAMP responsive element binding protein 3 like 1)
- DYRK1B (dual specificity tyrosine phosphorylation regulated kinase 1B)
- CCHCR1 (coiled-coil alpha-helical rod protein 1)
- NRP1 (neuropilin 1)
- COQ8A (coenzyme Q8A)
- MISP (mitotic spindle positioning)
- PGRMC1 (progesterone receptor membrane component 1)
- EDNRA (endothelin receptor type A)
- ATXN2L (ataxin 2 like)
- DMP1 (dentin matrix acidic phosphoprotein 1)
- APRT (adenine phosphoribosyltransferase)
- DLEC1 (DLEC1 cilia and flagella associated protein)
- AKTIP (AKT interacting protein)
- GBE1 (1,4-alpha-glucan branching enzyme 1)
- ABAT (4-aminobutyrate aminotransferase)
- ADCK2 (aarF domain containing kinase 2)
- CD4 (CD4 molecule)
- CYP2R1 (cytochrome P450 family 2 subfamily R member 1)
- BCAT1 (branched chain amino acid transaminase 1)
- COCH (cochlin)
- B9D2 (B9 domain containing 2)
- ITGB6 (integrin subunit beta 6)
- RASGRF1 (Ras protein specific guanine nucleotide releasing factor 1)
- CD3G (CD3 gamma subunit of T-cell receptor complex)
- CDC42 (cell division cycle 42)
- GUF1 (GTP binding elongation factor GUF1)
- AOX1 (aldehyde oxidase 1)
- ITGB5 (integrin subunit beta 5)
- BZW1 (basic leucine zipper and W2 domains 1)
- GNB1L (G protein subunit beta 1 like)
- ETF1 (eukaryotic translation termination factor 1)
- FOS (Fos proto-oncogene, AP-1 transcription factor subunit)
- GABRA4 (gamma-aminobutyric acid type A receptor subunit alpha4)
- FZD1 (frizzled class receptor 1)
- CD24 (CD24 molecule)
- NRCAM (neuronal cell adhesion molecule)
- CREBBP (CREB binding lysine acetyltransferase)
- TMED10 (transmembrane p24 trafficking protein 10)
- IGFBP3 (insulin like growth factor binding protein 3)
- ATP6V0E2 (ATPase H+ transporting V0 subunit e2)
- AKR1C1 (aldo-keto reductase family 1 member C1)
- BMAL1 (basic helix-loop-helix ARNT like 1)
- SLC35A1 (solute carrier family 35 member A1)
- AVEN (apoptosis and caspase activation inhibitor)
- APOE (apolipoprotein E)
- BLOC1S1 (biogenesis of lysosomal organelles complex 1 subunit 1)
- FAM32A (family with sequence similarity 32 member A)
- SEC61A2 (SEC61 translocon subunit alpha 2)
- GOLPH3 (golgi phosphoprotein 3)
- EML3 (EMAP like 3)
- SASH3 (SAM and SH3 domain containing 3)
- LDAH (lipid droplet associated hydrolase)
- CLDN7 (claudin 7)
- PKP1 (plakophilin 1)
- CASP10 (caspase 10)
- FOXG1 (forkhead box G1)
- CALY (calcyon neuron specific vesicular protein)
- HESX1 (HESX homeobox 1)
- CMAS (cytidine monophosphate N-acetylneuraminic acid synthetase)
- VAV3 (vav guanine nucleotide exchange factor 3)
- AK2 (adenylate kinase 2)
- GNA11 (G protein subunit alpha 11)
- NAXD (NAD(P)HX dehydratase)
- ALDOB (aldolase, fructose-bisphosphate B)
- LILRB3 (leukocyte immunoglobulin like receptor B3)
- HFE (homeostatic iron regulator)
- LST1 (leukocyte specific transcript 1)
- COMT (catechol-O-methyltransferase)
- FERMT2 (FERM domain containing kindlin 2)
- PRKAR1B (protein kinase cAMP-dependent type I regulatory subunit beta)
- CD47 (CD47 molecule)
- CLN8 (CLN8 transmembrane ER and ERGIC protein)
- CYP2A7 (cytochrome P450 family 2 subfamily A member 7)
- HMG20B (high mobility group 20B)
- CACNB1 (calcium voltage-gated channel auxiliary subunit beta 1)
- ATP6V1D (ATPase H+ transporting V1 subunit D)
- CREBZF (CREB/ATF bZIP transcription factor)
- ITGB4 (integrin subunit beta 4)

Gene set: CPC003 HCC515 24H-finasteride-10.0
